Organism: Rattus norvegicus
Source: Enrichr library DrugMatrix
Set type: genes differentially expressed in rat or human cells and tissues after a compound
Resource: https://ntp.niehs.nih.gov/drugmatrix/

Up-regulated or higher (283):
Foxa2, Cyp2c6, Kmt2b, Gck, Rpl23, Mrpl43, Mrps35, Fabp1, Esd, Rps20, Psme2, Clpx, Creld2, Ppp1ca, Ndufb8, Vdac2, Glod5, Ndufs2, Rnaset2, Dnajc3, Tmem205, Pfkfb1, Farsb, Rarres2, Tmem50a,
Nt5e, Ran, Ndufb11, Tmed10, Psmb10, Egfr, Alad, Akr1a1, Rps10, Glul, HSD3B, Pdia3, Psma6, Sod1, Cpne3, Mtarc2, Bcap31, Msmo1, Lamp2, Fmo1, Cxxc5, Cfl1, Ccnt2, Acadvl, Secisbp2l,
Cycs, RGD1561181, Apoa2, Pts, Pcmtd2, Pdlim1, Rnls, Pdlim5, Dyrk2, Mgmt, Icam1, Nlgn2, Rpl12, Ube2r2, Gda, Spop, Cisd3, Zfp36l1, Avpr1a, Galnt2, Tmem150a, Tacr1, Gsta3, SULT1C1, Hspe1,
Bach1, Nptxr, Mpp1, Ttc13, Slc10a1, Lman1, LOC120101643, Mmp2, Sod2, Isca2, Msl2, Mgst1, Ctsh, Rpl32, Csde1, Smad5, Ugdh, Immt, Cyp2c22, Mef2a, Gk, Id2, Pemt, Sertad2, Rnase4,
Atp5f1c, Ybx1, Mxd4, F10, Smpd1, Cisd1, Mdh2, Amfr, Chst10, Stt3b, Fam162a, Man2a1, Cd14, Pyroxd2, Gbe1, Tubb4b, Pklr, Txnip, Grhpr, Hnrnpk, Alas1, Hspa8, Apcs, Paics, Pon1,
Gc, Rpl39, Slc22a1, Ndufa5, Popdc2, C13h1orf115, Cideb, Gadd45gip1, Urah, Srd5a1, Rps8, Atp2b1, Adipor2, Ddx6, Nr1h4, Hhex, Rab38, Idi1, Carhsp1, Clic2, Psmc1, P2ry2, Acat1, Tmem256, Fyttd1,
Tsku, Nme2, Vdac3, C9, Hacl1, Ndufb7, Atp6v0b, F5, Znrf1, Zdhhc20, Copz1, Scn4a, Bkgd, Psmb3, Hadh, Psme1, Chchd3, Qki, Atp6v1a, Eci3, Tcp1, Desi2, Ndufa3, Trrap, Kcnt1,
Atp5f1a, Aldh6a1, Rpl35a, Nqo1, Psmd4, Ubqln1, Egln1, Sert1, Stat3, Bckdhb, Txn1, Pc, Ibsp, Cyp26b1, Fmo3, Adora3, Hspa5, Lamtor2, Psma4, Xpc, Tpt1, Plbd1, Gnmt, Yipf1, Slc38a4,
Slc39a8, Jmjd1c, Eef1b2, Plpp3, Rps17, Acly, Rpl21, Cib2, Cldnd1, Rps3a, Ang, Fmo5, LOC685548, Slc25a30, Park7, Nfatc4, Rbis, Fasn, Lrp6, Ca3, C2, Rbp1, Bmpr2, Sc5d, Prelid1,
Cyp3a18, Serpina3c, Map2k5, Shfl, Mrpl41, G6pc1, Med1, Sppl2a, Uqcc2, Snw1, Timm8a1, Btf3, Kdm5b, Taldo1, Mrpl15, Ints13, Etfb, Tmem135, Nrep, Mrpl18, RGD1565157, Manf, Irf2bpl, Cyp51, Pgap2,
Mif, Pcbp1, Atp5po, Ppp3ca, Tbca, Bzw1, Psma5, Cp, Creg1, Enpp3, Hmga2, Lamp1, Prph, Mrpl45, Zfhx4, Ndufb5, Pex19, Tpp1, Psmb7, Mgat4b, Daam1, Alb, Uqcrh, Tmem218, Araf,
Tor1aip1, Ybx3, Psmb9, Haao, Cbll1, Pfdn2, Enpep, Timm13

Down-regulated or lower (317):
Ces1c C4bpa Sec23b Selenof Sigmar1 Ethe1 Tst Cpn1 Ltap1 Ephx2 Adh1c Nap1l4 Csrp1 Mrps5 Mrps33 Ier2 Slc27a2 Akr1d1 Ccl6 Fabp2 Hal Cldn3 Plau Nudt4 P4hb
Ndufb10 Dhrs1 Gamt Fetub Tspan12 Lmbrd1 Itih4 Rab29 Otc Ftcd Cavin3 Abhd2 Hspb3 Serpind1 Serf2 Cyp1a2 Qprt Stard10 Myh9 Papolb Vps25 Stac3 Stmn1 Rps11 Prg2
Cnppd1 Oaf Ca5a Wfdc2 Rcl1 Acsl1 Ppp1r3c Lcat Slc6a13 Gch1 Hprt1 Rpl18 Fads2 Tmed2 Nedd8 Cyp2a2 Cyp2f4 Tmbim6 Sccpdh Slc25a3 Marchf6 Tmem14c Hsd17b2 Gdi2 Pdia4
Asic3 Selenbp1 Hrg Tfrc Pah Ldha Inmt Tollip Cpt1a Stmp1 Msrb1 Tmem176a Cxcl12 Sdhb Prdx2 Rbm8a Mpst Napa Polg2 Osgin1 Serpina3m Apoe Pgrmc1 Fth1 Mat1a
Uqcrc2 Dstn C4bpb Eif5 Depp1 Acaa2 Acad8 Apoc1 Atp5mc2 Ndfip1 Anxa1 Cdh1 Serpini2 Iah1 Srsf5 Azgp1 Atp1b1 Acsl3 Fah Erlin1 Klkb1 Dlc1 Ebp Sdf4 RGD1565889
Col18a1 Fbp1 Rps6 Rack1 Cox7b Pfdn5 Fh Vtn Arf5 Pdia5 Abcc2 Ephx1 C3 Cyp7a1 Tm4sf4 Plrg1 S100a9 Fndc3a Comt Cd302 Cdc50a Acox2 Uba2 Myd88 Acox1
Pcca Atp5pb A2m Cyb5a Cyp4f6 Pccb Uox Rpsa Dram2 Cbr4 Furin Vkorc1 Akr1c14 UGT1A6 Txndc15 Hadhb Ugt2b15 Stap2 Grpel1 Insig2 Atf3 Cfi Coa5 Acsl4 Emc3
Camk1 Ehhadh Cela1 Mrpl9 Cth Apoa1 Acaa1b Trir Abcb11 Vamp4 Acadl Rida Pbld1 Trnt1 Atp5f1d Uso1 Tram1 Retreg1 Asgr1 Acads Wbp1l Il1rap Asgr2 Ghdc Eif2s1
Cox5a Apoa5 Zfand6 Slc19a2 Plg Tat Maob Pigr Perp Isoc2b Hp Dmgdh Prodh2 Dgat2 Btg2 Hsd17b6 Itih3 Tmt1a Tnfaip1 Selenow Lage3 Csad Phb2 Pgap6 Ldhal1
Scarb1 Sds Abhd8 Cpq Fgb Fabp7 Cops4 Ivns1abp Clu Serpina3n Nfe2l2 Prkd3 Gstt3 Slpi Bet1 Gls2 Kdelr2 Abca8a Orm1 Cdv3l1 Herpud1 Serpina11 Vps51 Sec22b Plbd2
Tln2 Dhtkd1 Smim7 Cmpk1 Cpb2 Decr1 Tbce Mrps23 Hspb8 Dohh Babam2 Gstm1 Glyatl2 St3gal6 Ddc Lrp1 Ugp2 Ebpl Mgat1 Hsd17b10 Sult1e1 Sult2a1 Abhd14b Tmem223 Retsat
Shmt2 Prdx4 Ppm1b Tnfsf12 Atp5mc3 Mrpl16 Rrp7a Cyp3a23-3a1 Cks1b Cyp2c11 Tsc22d1 Pttg1ip Baat Copb2 Slco1a1 Gemin6 Mpc1 Pold4 Adi1 Cyp2e1 Serpina10 Kcna2 Eif4a1 Fads1 Nr1h3
Cxcl1 Khk Pitpnb Fbxw5 Aldh3a2 Katnbl1 Slc37a4 Gjb1 Sdf2l1 Dnpep Abcc6 Abi1 Nit2 Ppcs Ahcy Cdo1 Selenop

Gene list: Isotretinoin-13 mg/kg in Corn Oil-Rat-Liver-5d
